Set: 650 0048 9503
Species: Homo sapiens
Database: Enrichr library LINCS L1000 Chem Pert Consensus Sigs
Set type: genes differentially expressed after treatment with a drug or compound
Resource: https://maayanlab.cloud/sigcom-lincs/#/Download

Up-regulated or higher (246):
ABHD17A, ABLIM1, ADGRL2, ADM, AIM2, AK4, ALCAM, ALDH1A2, ALDH7A1, ALDOC, ALOX5AP, AP1S2, APBB2, AQP9, ATP6V1D, ATXN7L3B, AUTS2, AXIN1, BAG3, BCAT1, BCL2A1, BEX1, BEX3, BPIFA1, BTN3A3,
CA12, CA9, CADM1, CAP2, CAPN7, CASP1, CAV1, CAV2, CD8A, CD93, CDC25C, CDH2, CETN2, CHMP3, CHMP6, CLDN10, CLU, COG5, COG7, COL4A2, COMMD10, COQ8A, COXFA4L2, CREB1, CSTA,
CSTB, CXCL8, CXCR4, CYB5A, CYP51A1, DCHS1, DEPP1, DHCR7, DKK1, DLGAP5, DLST, EAPP, ECI2, EIF3E, ELAVL1, ENO2, ERF, ETS1, EXOSC4, F2R, F3, FABP7, FCGR3B, FCN1, FGFBP1,
FGG, FMO2, FOSL2, GALNT14, GATA3, GDE1, GLUL, GPC3, GPHN, GPM6B, GTPBP8, GZMB, GZMH, HEATR1, HILPDA, HLA-DPB1, HLA-DQB1, HLX, HMGCS1, HOMER2, HP, HSPA2, HSPB8, HTR2B, IDH2,
IDO1, IER3IP1, IFI27, IGFBP2, IL1R2, IL2RG, IRF1, ISOC1, JARID2, KCTD12, KDM3A, KHDRBS3, KIF23, KIF5C, KLF10, KLF6, KLF7, KLHL21, KMO, KMT5B, KRT13, LAMA4, LCP1, LCP2, LDAH,
LDB2, LPCAT1, LSP1, LTA4H, LTBP1, LTF, LYZ, MAGT1, MAL, MAP2K5, MATN2, MBP, MCOLN1, MECOM, MED6, MEIS2, MEOX2, METRN, MFAP4, MGLL, MGP, MKI67, MLH1, MME, MOCS2,
MOXD1, MRPS30, MTMR14, MYLK, NAMPT, NAP1L1, NDRG1, NEDD9, NIP7, NKG7, NMB, NPIPB3, NPM1, NR1D2, NR2F2, NR3C1, NREP, NRN1, NSDHL, OAZ1, OAZ2, ODC1, OXA1L, PFKM, PGC,
PGK1, PHACTR1, PI3, PIR, PJA2, PLAA, PODXL, PPBP, PPP1R3C, PRF1, PRKCH, PRKCQ, PRL, PSIP1, PSMA3, PTGER4, PTHLH, RARRES2, RELB, RFC2, RGS5, RHOH, RPP14, RPS5, RSL1D1,
RXRA, S100A14, S100A2, SALL1, SELENOP, SERPINA3, SERPINB2, SHCBP1, SLC6A8, SLC7A11, SNRK, SNX11, SPAG4, SPARCL1, SPC25, SPP1, SPRY1, ST3GAL6, STAT3, STC1, STXBP6, SULT1C2, SUMO3, SUV39H1, SYBU,
TACSTD2, TAGLN2, TBX2, TCEAL9, TDO2, TGFBR2, TNNC1, TPM4, TREM1, TRMT2B, TSPAN13, TTC1, TTK, TUBB, TXNIP, UQCRC2, USP7, VEGFA, WFDC2, ZNF134, ZNF185

Down-regulated or lower (248):
ABHD3, ADIRF, ADO, ALOX5, AMIGO2, ANXA4, APOD, ARHGEF4, ARNT2, ASPH, ASS1, ATP10A, ATP1B3, ATP9A, AVPI1, AZGP1, BHLHE41, C2CD2, CA2, CAPN2, CAPRIN2, CBR4, CCL20, CCP110, CD200,
CD52, CDC20, CDC25B, CEACAM5, CEMIP, CEP170, CHST15, CIAO3, CLDN3, CMAS, COL10A1, COL11A1, COL16A1, COL4A3, COL5A2, COMP, COTL1, CRIP1, CSGALNACT1, CSRP1, CST6, CTSB, CTSZ, CYP39A1, DBI,
DCLK1, DDX42, DEGS1, DNAJA3, DNAJB14, DOCK9, DPP4, DPYSL3, DRAM1, DSP, E2F2, EGR3, ELF3, ENAH, ENTPD4, EPB41L4B, EPS8, ERGIC2, ESF1, ETNK1, FA2H, FARP1, FTH1, FZD10, GALNT7,
GAS1, GDF15, GLUD1, GNAS, GOLGA8A, GOLM1, GOLT1B, GRAMD2B, GRB7, GREM1, GSDMB, GUCA2A, GUSB, HOXC10, HSD17B2, IARS2, IDH3B, IKBKE, IKZF1, IL17RB, IL20RA, IMPA1, INAVA, INHBA, INHBB,
IRAK3, ITGAV, JUP, KCNJ16, KLF4, KRAS, KRT19, KRT23, KRT7, KRT8, LDLRAD4, LIF, LIMCH1, LSM5, LXN, LY6E, MAF, MAGEA12, MAGEA3, MAGEA6, MAP7, MDK, MEP1A, MFAP3L, MFAP5,
MICAL2, MINK1, MINPP1, MRPS35, MT1E, MT1F, MT1G, MT1H, MT1M, MT1X, NBL1, NETO2, NOP56, NPTX2, NR4A2, NT5E, NTM, NUP85, NUPR1, NUTF2, OLFM4, OSBPL3, PBLD, PCLO, PCNA,
PDGFRA, PERP, PFKP, PHYH, PID1, PIEZO1, PIP, PLA1A, PLAAT3, PLAT, PLCB4, PLCL1, PLPP2, PLXND1, POSTN, PPOX, PRPF4, PSD3, PTPN3, PTPRN2, PXDC1, QPCT, RECQL, RIN2, RPS27L,
RPS4Y1, S100A8, SCD5, SCGB1D2, SCGB2A1, SCGB2A2, SCPEP1, SDC1, SDC4, SEMA6A, SGK1, SH3BGRL3, SH3BP4, SIK1, SLBP, SLC16A4, SLC16A6, SLC20A1, SLC25A14, SLC26A3, SLC30A1, SLC38A2, SLC39A14, SLC44A4, SLC4A4,
SLCO4A1, SORBS3, SOX11, SOX9, SPINT1, SPOCK1, SS18L1, SSPN, ST18, STAP2, SYCP2, SYT1, TCP1, TES, TFF3, TFPI2, TFRC, TIAM1, TIMP1, TJP3, TM4SF1, TMEM63A, TMX4, TNIK, TOB1,
TOX3, TPK1, TPPP3, TPSAB1, TRIM36, TSNAX, TSPAN4, TUBG1, TXLNA, TYMS, UCHL3, UXS1, VCAN, VDR, VPS16, WIPI1, WSB1, WTAP, ZBED1, ZDHHC13, ZFPM2, ZG16, ZNF83
